Set: LJP006 HS578T 24H-AS-605240-3.33
Species: Homo sapiens
Database: Enrichr library LINCS L1000 Chem Pert
Set type: genes differentially expressed after treatment with a drug or compound
Resource: https://clue.io/

Up-regulated or higher (66):
RARRES2 ATP1B1 CRYAB SELENOP HACD1 SELENBP1 PDIA5 QPRT ODZ3 EFEMP2 MN1 TP53I3 CD58 ALDH3A2 TSC22D3 PLAAT3 MFAP5 IFITM2 ATP2B4 IFITM1 DMBT1 TPD52L1 DRAM1 RBKS GDPD5
SLC25A4 TNFAIP2 SCPEP1 COL5A1 COL11A1 FEZ1 H2AC6 PALLD ANOS1 HMOX1 SERPING1 SULF1 GSN LAMB2 PGGHG RIT1 AHNAK NUPR1 PBXIP1 FSTL3 ACTC1 CEBPD FLNA SLC1A1 STAT3
ARID5B CD59 ABHD4 GADD45B FBLN1 GSTM3 TMEM45A DOK4 EVL DDR1 MSRB2 ANXA6 CA12 MAGED2 NNT IFITM3

Down-regulated or lower (116):
- ADRB2 (adrenoceptor beta 2)
- ANPEP (alanyl aminopeptidase, membrane)
- ASF1B (anti-silencing function 1B histone chaperone)
- ASPM (assembly factor for spindle microtubules)
- ATAD2 (ATPase family AAA domain containing 2)
- AURKB (aurora kinase B)
- BRCA1 (BRCA1 DNA repair associated)
- CA2 (carbonic anhydrase 2)
- CCNA2 (cyclin A2)
- CCND1 (cyclin D1)
- CDC25A (cell division cycle 25A)
- CDC45 (cell division cycle 45)
- CDC6 (cell division cycle 6)
- CDC7 (cell division cycle 7)
- CDK1 (cyclin dependent kinase 1)
- CDK2 (cyclin dependent kinase 2)
- CDKN2C (cyclin dependent kinase inhibitor 2C)
- CEP55 (centrosomal protein 55)
- CHAF1A (chromatin assembly factor 1 subunit A)
- CKS1B (CDC28 protein kinase regulatory subunit 1B)
- CXCL8 (C-X-C motif chemokine ligand 8)
- DCK (deoxycytidine kinase)
- DDX11 (DEAD/H-box helicase 11)
- DHFR (dihydrofolate reductase)
- DHRS2 (dehydrogenase/reductase 2)
- DKK1 (dickkopf Wnt signaling pathway inhibitor 1)
- DOCK4 (dedicator of cytokinesis 4)
- DSCC1 (DNA replication and sister chromatid cohesion 1)
- DTL (denticleless E3 ubiquitin protein ligase adapter)
- DUSP6 (dual specificity phosphatase 6)
- E2F2 (E2F transcription factor 2)
- EFHD2 (EF-hand domain family member D2)
- EIF4A1 (eukaryotic translation initiation factor 4A1)
- ELOVL2 (ELOVL fatty acid elongase 2)
- ETV1 (ETS variant transcription factor 1)
- EXO1 (exonuclease 1)
- F5 (coagulation factor V)
- FABP5 (fatty acid binding protein 5)
- FANCI (FA complementation group I)
- FEN1 (flap structure-specific endonuclease 1)
- FOSL1 (FOS like 1, AP-1 transcription factor subunit)
- FOXM1 (forkhead box M1)
- GATM (glycine amidinotransferase)
- GDF15 (growth differentiation factor 15)
- GINS1 (GINS complex subunit 1)
- GINS2 (GINS complex subunit 2)
- GNG11 (G protein subunit gamma 11)
- GPM6B (glycoprotein M6B)
- HELLS (helicase, lymphoid specific)
- HHEX (hematopoietically expressed homeobox)
- HMGA1 (high mobility group AT-hook 1)
- HSD17B2 (hydroxysteroid 17-beta dehydrogenase 2)
- HSPA1A (heat shock protein family A (Hsp70) member 1A)
- HSPA6 (heat shock protein family A (Hsp70) member 6)
- ID1 (inhibitor of DNA binding 1)
- IGF2BP3 (insulin like growth factor 2 mRNA binding protein 3)
- IL1R2 (interleukin 1 receptor type 2)
- KIF18B (kinesin family member 18B)
- LIG1 (DNA ligase 1)
- MAD2L1 (mitotic arrest deficient 2 like 1)
- MAN1A1 (mannosidase alpha class 1A member 1)
- MANSC1 (MANSC domain containing 1)
- MCM10 (minichromosome maintenance 10 replication initiation factor)
- MCM2 (minichromosome maintenance complex component 2)
- MCM3 (minichromosome maintenance complex component 3)
- MCM4 (minichromosome maintenance complex component 4)
- MCM5 (minichromosome maintenance complex component 5)
- MCM7 (minichromosome maintenance complex component 7)
- MELK (maternal embryonic leucine zipper kinase)
- MSMB (microseminoprotein beta)
- MYBL1 (MYB proto-oncogene like 1)
- NDP (norrin cystine knot growth factor NDP)
- NEK2 (NIMA related kinase 2)
- NEMP1 (nuclear envelope integral membrane protein 1)
- NET1 (neuroepithelial cell transforming 1)
- NETO2 (neuropilin and tolloid like 2)
- NPY (neuropeptide Y)
- NT5E (5'-nucleotidase ecto)
- NUP85 (nucleoporin 85)
- ORC6 (origin recognition complex subunit 6)
- PCSK1 (proprotein convertase subtilisin/kexin type 1)
- PEG3 (paternally expressed 3)
- PHLDA1 (pleckstrin homology like domain family A member 1)
- PHLDA2 (pleckstrin homology like domain family A member 2)
- PLK1 (polo like kinase 1)
- PNP (purine nucleoside phosphorylase)
- POLE2 (DNA polymerase epsilon 2, accessory subunit)
- PRIM1 (DNA primase subunit 1)
- PRKAR2B (protein kinase cAMP-dependent type II regulatory subunit beta)
- PTPRO (protein tyrosine phosphatase receptor type O)
- RAD51AP1 (RAD51 associated protein 1)
- RFC3 (replication factor C subunit 3)
- RFC5 (replication factor C subunit 5)
- RHOBTB3 (Rho related BTB domain containing 3)
- RMI1 (RecQ mediated genome instability 1)
- RNASEH2A (ribonuclease H2 subunit A)
- RRM2 (ribonucleotide reductase regulatory subunit M2)
- SCGB2A1 (secretoglobin family 2A member 1)
- SLC20A1 (solute carrier family 20 member 1)
- SNAP25 (synaptosome associated protein 25)
- SPARCL1 (SPARC like 1)
- SPP1 (secreted phosphoprotein 1)
- SPRY2 (sprouty RTK signaling antagonist 2)
- STAP2 (signal transducing adaptor family member 2)
- STEAP1 (STEAP family member 1)
- TFDP1 (transcription factor Dp-1)
- TFPI2 (tissue factor pathway inhibitor 2)
- TGFBR2 (transforming growth factor beta receptor 2)
- TIMELESS (timeless circadian regulator)
- TMEM158 (transmembrane protein 158)
- TNFRSF21 (TNF receptor superfamily member 21)
- TRIP13 (thyroid hormone receptor interactor 13)
- UBE2C (ubiquitin conjugating enzyme E2 C)
- UBR7 (ubiquitin protein ligase E3 component n-recognin 7)
- USP1 (ubiquitin specific peptidase 1)
- ZWINT (ZW10 interacting kinetochore protein)
